Gene set: CST3
Species: Homo sapiens
Database: Harmonizome dataset CM4AI KOLF21J CRISPRi Gene Perturbation Atlas
Description: cystatin C. The cystatin superfamily encompasses proteins that contain multiple cystatin-like sequences. Some of the members are active cysteine protease inhibitors, while others have lost or perhaps never acquired this inhibitory activity. There are three inhibitory families in the superfamily, including the type 1 cystatins (stefins), type 2 cystatins and the kininogens. The type 2 cystatin proteins are a class of cysteine proteinase inhibitors found in a variety of human fluids and secretions, where they appear to provide protective functions. The cystatin locus on chromosome 20 contains the majority of the type 2 cystatin genes and pseudogenes. This gene is located in the cystatin locus and encodes the most abundant extracellular inhibitor of cysteine proteases, which is found in high concentrations in biological fluids and is expressed in virtually all organs of the body. A mutation in this gene has been associated with amyloid angiopathy. Expression of this protein in vascular wall smooth muscle cells is severely reduced in both atherosclerotic and aneurysmal aortic lesions, establishing its role in vascular disease. In addition, this protein has been shown to have an antimicrobial function, inhibiting the replication of herpes simplex virus. Alternative splicing results in multiple transcript variants encoding a single protein. [provided by RefSeq, Nov 2014] (NCBI Entrez Gene Database, 1471)
Set type: gene perturbation
Association: gene-gene perturbation associations by differential expression of gene A following perturbation of gene B
Measurement: gene expression by RNA-seq

Increased expression (219):
SVOP, A1CF, SLC39A5, CD53, EPHA5, MPPED1, LEKR1, SLCO1B3, KYNU, NPIPA7, MEIKIN, FXYD2, TNS1-AS1, DNASE2B, ZPBP, PTPRQ, MINAR2, SHISA3, INHBB, TPTE, RERGL, RSPO1, SERF1A, SIGLEC9, SLC46A3,
HCRTR1, TNFRSF6B, MUC6, DCAF4L1, PDYN, SMUG1, TMEM151A, PNMA5, SLC5A11, CA7, CD68, DEFB123, ICAM2, CD34, ADAMTS18, SPDEF, GPR78, PRSS21, RNASE6, CYP4A22, PRDM1, VSX1, SPDYE11, RASSF6, DPPA3,
CRIP1, CPB2, ASCL3, ROBO4, SELL, OR7D2, HSH2D, SYT15, GPR85, CIROZ, SAMD14, CNTFR, OR52E5, BDKRB1, CATSPERZ, CABCOCO1, TMOD4, ZNF726, RAG2, ROPN1L, RHCE, BDKRB2, CELA2A, C1QL3, GPR75,
SIX6, HLF, RNF17, SLC6A18, CFAP74, FGF21, AKR7L, TAS2R30, IZUMO1, MIA, OVOL3, MEOX1, OLAH, CD48, ERVFRD-1, PCDHB12, COX7A1, GREP1, NLRP7, GSDMA, SERPINA5, P2RY13, TBXA2R, IRGM, TRADD,
CTAGE9, CDC20B, DNAH12, ERICH6, SHOX2, KCNK4, GNA15, SEMG1, BMX, TBPL2, ERMN, TCF21, VWA3A, IL1A, KISS1, GCNT3, ZNF831, TEX29, KCNA7, SLN, PRTN3, FCRLA, HTR1B, ZGLP1, ITGB8,
LY96, CHIT1, CHRNA2, ZFP92, PCDHA13, GRIN3A, RGCC, IL12A, EIF3CL, CEACAM21, FITM1, POTEF, MT1A, KCNK16, OR56B1, VCAM1, CYP2W1, ACTR3C, GALNT15, HEPACAM, ALLC, PIK3C2G, C2CD2L, AGBL4, PRRX1,
CALML5, LPO, DEUP1, SLC31A2, PHF20L1, C1GALT1, PEBP4, TTYH2, NSMCE3, KCTD3, RHOV, FBXO7, SSX2IP, REPS2, SMIM20, BIRC5, RRP12, RNF6, SYNPR, C15orf40, NHS, MARS1, YY1AP1, ZNF107, KLHDC2,
HSPA8, PPP4R4, RNF207, CRAT, KCNJ11, C1orf167, NAT1, CCDC196, CLBA1, RMP24, OPRM1, GBA1, CCDC178, RASGRP4, CHRNA4, PRRT1, C1orf116, PABPC4L, ELL, GLYCTK, COXFA4, CNST, FBLN1, GTPBP8, TAB3,
SRP54, DDX28, JPH2, RDH16, C3orf62, LGALS3BP, BRD7, PWWP3A, INTS1, EPB41L4B, MCAM, JAK2, HMSD, DUSP23, LIN28A, TRPM7, TTLL1, IGF2BP1, COQ8A

Decreased expression (82):
FSTL5, GNG12, SLC68A1, HLA-DOB, AOAH, ZSCAN5A, SLC52A1, RASL10A, ITLN2, SOWAHD, XKRX, DDN, NPNT, TNFAIP3, IL6R, SPACA9, CD6, SDR42E2, SPMIP9, CPNE5, CDH22, CXorf58, IP6K3, TAFA3, PCDHB4,
ST8SIA5, HTT, GARS1, SAMD8, PCBP4, SREK1, MCF2, NXNL2, GLMP, ABCA7, TRNP1, RIOK3, GRHL2, ZNF135, TXNDC15, FBXL17, SENP3, HELZ2, TYW5, SPTB, TMEM190, RPP30, EFNB3, GPR171, ZNF57,
PROSER1, HAUS8, F12, DNAJA1, RNFT2, SCUBE3, EIF4A3, RPL18, ABCB7, DAPK2, CMSS1, TTC14, ACOT6, MEI4, PDLIM2, CALB2, PEX2, ZNF853, SLC17A7, ACOX2, SSB, AHDC1, DSTYK, TMCO4, PHYHIP,
ZMYND8, APBA2, PTTG1, FKTN, SERBP1, KIFC1, DMAP1
